CRCGN015_MCF10A_48H:K15
Homo sapiens, Harmonizome dataset Carcinogenome Chemical Perturbation Carcinogenicity Signatures

aspirin 11.03 um perturbation at 48 h in MCF10A (Carcinogenome)

Set type: small molecule perturbation
Association: gene-small molecule perturbation associations by differential expression of gene following small molecule perturbation
Measurement: gene expression by L1000 assay

Increased expression (5):
- SUV39H1 (SUV39H1 histone lysine methyltransferase)
- PHKA1 (phosphorylase kinase regulatory subunit alpha 1)
- ACAA1 (acetyl-CoA acyltransferase 1)
- PLAC8 (placenta associated 8)
- MAPK9 (mitogen-activated protein kinase 9)

Decreased expression (6):
- PSMD10 (proteasome 26S subunit, non-ATPase 10)
- ARPP19 (cAMP regulated phosphoprotein 19)
- CBR1 (carbonyl reductase 1)
- CREG1 (cellular repressor of E1A stimulated genes 1)
- B4GALT2 (beta-1,4-galactosyltransferase 2)
- YTHDF1 (YTH N6-methyladenosine RNA binding protein F1)
